BB-11-XO81_0.1uM
Homo sapiens, Harmonizome dataset NIBR DRUG-seq U2OS MoA Box Gene Expression Profiles

Dose=0.1uM, 7-Hydroxy-3-(4-Methoxyphenyl)-3,4-Dihydro-2h-1,3-Benzoxazin-2-One, Macrophage Migration Inhibitory Factor (MIF) Inhibitors targeting MIF (Novartis, 11492761)

Link: https://pubchem.ncbi.nlm.nih.gov/compound/11492761
Set type: drug perturbation
Association: gene-drug perturbation associations by differential expression of gene following drug perturbation
Measurement: gene expression by RNA-seq

Increased expression (1):
LGALS3BP
